# CRCGN008_HEPG2_24H:J01

Organism: Homo sapiens
Source: Harmonizome dataset Carcinogenome Chemical Perturbation Carcinogenicity Signatures
Set type: small molecule perturbation
Association: gene-small molecule perturbation associations by differential expression of gene following small molecule perturbation
Measurement: gene expression by L1000 assay

4'-amino[1,1'-biphenyl]-4-ylamine 19.54 um perturbation at 24 h in HEPG2 (Carcinogenome)

Increased expression (34):
- E2F2 (E2F transcription factor 2)
- MLLT11 (MLLT11 transcription factor 7 cofactor)
- INPP4B (inositol polyphosphate-4-phosphatase type II B)
- MMP2 (matrix metallopeptidase 2)
- GNAI1 (G protein subunit alpha i1)
- PPARG (peroxisome proliferator activated receptor gamma)
- NUDT9 (nudix hydrolase 9)
- ADGRE5 (adhesion G protein-coupled receptor E5)
- SSBP2 (single stranded DNA binding protein 2)
- CASP2 (caspase 2)
- NOL3 (nucleolar protein 3)
- LPAR2 (lysophosphatidic acid receptor 2)
- KCNK1 (potassium two pore domain channel subfamily K member 1)
- IKBKE (inhibitor of nuclear factor kappa B kinase subunit epsilon)
- SNAP25 (synaptosome associated protein 25)
- VGLL4 (vestigial like family member 4)
- P4HTM (prolyl 4-hydroxylase, transmembrane)
- PLA2G4A (phospholipase A2 group IVA)
- PPA2 (inorganic pyrophosphatase 2)
- CHN1 (chimerin 1)
- CCNF (cyclin F)
- MTA2 (metastasis associated 1 family member 2)
- ADAM10 (ADAM metallopeptidase domain 10)
- ADH5 (alcohol dehydrogenase 5 (class III), chi polypeptide)
- CREG1 (cellular repressor of E1A stimulated genes 1)
- BPHL (biphenyl hydrolase like)
- EML3 (EMAP like 3)
- JADE2 (jade family PHD finger 2)
- PEX11B (peroxisomal biogenesis factor 11 beta)
- KLHL9 (kelch like family member 9)
- TLR4 (toll like receptor 4)
- MRPL12 (mitochondrial ribosomal protein L12)
- BSG (basigin (Ok blood group))
- NUP133 (nucleoporin 133)

Decreased expression (18):
- CDC20 (cell division cycle 20)
- SLC35F2 (solute carrier family 35 member F2)
- FGFR4 (fibroblast growth factor receptor 4)
- HERPUD1 (homocysteine inducible ER protein with ubiquitin like domain 1)
- FASTKD5 (FASTK mitochondrial RNA regulator 5)
- DERA (deoxyribose-phosphate aldolase)
- AZGP1 (alpha-2-glycoprotein 1, zinc-binding)
- ICAM3 (intercellular adhesion molecule 3)
- OXA1L (OXA1L mitochondrial inner membrane insertase)
- DPH2 (diphthamide biosynthesis 2)
- FHL2 (four and a half LIM domains 2)
- FBXL12 (F-box and leucine rich repeat protein 12)
- EXT1 (exostosin glycosyltransferase 1)
- RGS2 (regulator of G protein signaling 2)
- CASP7 (caspase 7)
- FAM169A (family with sequence similarity 169 member A)
- FLNB (filamin B)
- PALM2AKAP2 (PALM2 and AKAP2 fusion)
